Set: CPC013 VCAP 24H-BRD-K07395346-10.0
Species: Homo sapiens
Database: Enrichr library LINCS L1000 Chem Pert
Set type: genes differentially expressed after treatment with a drug or compound
Resource: https://clue.io/

Up-regulated or higher (46):
- ADAMTS2 (ADAM metallopeptidase with thrombospondin type 1 motif 2)
- APEH (acylaminoacyl-peptide hydrolase)
- ARHGEF7 (Rho guanine nucleotide exchange factor 7)
- ATG12 (autophagy related 12)
- AZI2 (5-azacytidine induced 2)
- BABAM2 (BRISC and BRCA1 A complex member 2)
- BLOC1S1 (biogenesis of lysosomal organelles complex 1 subunit 1)
- C2 (complement C2)
- CAPN6 (calpain 6)
- CAPNS1 (calpain small subunit 1)
- CASP6 (caspase 6)
- CD55 (CD55 molecule (Cromer blood group))
- CDC45 (cell division cycle 45)
- CDK10 (cyclin dependent kinase 10)
- CEACAM1 (CEA cell adhesion molecule 1)
- CEP57 (centrosomal protein 57)
- CRB1 (crumbs cell polarity complex component 1)
- CYP39A1 (cytochrome P450 family 39 subfamily A member 1)
- DDR1 (discoidin domain receptor tyrosine kinase 1)
- DLK2 (delta like non-canonical Notch ligand 2)
- DNAH3 (dynein axonemal heavy chain 3)
- DPF2 (double PHD fingers 2)
- ECEL1 (endothelin converting enzyme like 1)
- ERBB3 (erb-b2 receptor tyrosine kinase 3)
- FCER1G (Fc epsilon receptor Ig)
- FN1 (fibronectin 1)
- GAR1 (GAR1 ribonucleoprotein)
- GINS3 (GINS complex subunit 3)
- GNAQ (G protein subunit alpha q)
- GPAA1 (glycosylphosphatidylinositol anchor attachment 1)
- GYG2 (glycogenin 2)
- HEMK1 (HemK methyltransferase 1, mitochondrial release factors N(5)-glutamine)
- HEXIM1 (HEXIM P-TEFb complex subunit 1)
- HNRNPH2 (heterogeneous nuclear ribonucleoprotein H2)
- HSD17B12 (hydroxysteroid 17-beta dehydrogenase 12)
- HSPH1 (heat shock protein family H (Hsp110) member 1)
- INSL6 (insulin like 6)
- KAZALD1 (Kazal type serine peptidase inhibitor domain 1)
- KAZN (kazrin, periplakin interacting protein)
- LINC00588 (long independently transcribed non-coding RNA 588)
- LTA (lymphotoxin alpha)
- RC3H2 (ring finger and CCCH-type domains 2)
- SMARCA4 (SWI/SNF related BAF chromatin remodeling complex subunit ATPase 4)
- SQOR (sulfide quinone oxidoreductase)
- TGFB3 (transforming growth factor beta 3)
- VIPAS39 (VPS33B interacting protein, apical-basolateral polarity regulator, spe-39 homolog)

Down-regulated or lower (58):
RAB14, PLEKHH3, NFATC4, TCFL5, GPD2, PPP1R14B, ZNHIT6, NRF1, NTRK2, KLHL20, ACTG1, MCUR1, ANK2, IFNW1, DPY19L1, DLEC1, TAF1D, NRG1, PTPN2, NR4A3, NPM1, SFRP1, B4GALT7, CMAS, ZNHIT3,
IMPDH1, LOXL3, BNIP3, ADARB1, DDB1, KLK13, ZNF79, ITGB5, CHRNB1, NPM3, NFKBIE, TSKU, KIF15, PRAMEF11, ADCK2, ADIPOR2, PRAMEF12, HSPG2, HTR3A, NPAS2, TAX1BP1, BRD3OS, NR3C1, ZNF787, INPP5D,
ARPC4, CDT1, NOX1, CCKAR, NOX4, DTX2, PTPRC, EZH2
